Gene list: LJP008 HEPG2 24H-pracinostat-3.33
Species: Homo sapiens
Database: Enrichr library LINCS L1000 Chem Pert
Set type: genes differentially expressed after treatment with a drug or compound
Resource: https://clue.io/

Up-regulated or higher (91):
ABCF3, ADD3, ADGRL1, ADO, AHCYL1, AKAP12, ALDOC, AMIGO2, ATP6V1C1, ATP6V1D, BAMBI, BHLHE41, BTG2, CD24, CD81, CFD, CITED2, COTL1, CTBP2, CTSZ, CYFIP2, CYP1B1, DACH1, DMXL2, DUSP6,
FOXO4, FZD7, GABARAPL1, GATA3, GNA11, GNAI2, GPATCH8, GPR137B, H1-2, H2BC12, H2BC12L, H2BC5, HMOX1, ICAM1, ID2, KRT17, LGMN, LIMCH1, LTF, LUM, MGP, MLF1, MME, MMP7, MTCL1,
MXI1, NHERF1, NOTCH2, OLFM1, PER3, PFKM, PIAS3, PLA2G15, PLA2G7, PRKAR2B, PRKCB, QPCT, RARRES1, RBP1, RPS6KA1, RRAGD, RUNX3, SCPEP1, SERPINA3, SFRP4, SIX1, SKIC2, SLC26A2, SLC4A4, SQSTM1,
STK10, STK38, TCEAL2, TCIM, TENT5A, TMCO1, TNFAIP2, TPD52, TPM2, TRIB2, TRIL, UCHL1, UCP2, YPEL5, ZBTB35, ZSCAN18

Down-regulated or lower (108):
- PCLAF (PCNA clamp associated factor)
- APOA2 (apolipoprotein A2)
- RELN (reelin)
- RPL37A (ribosomal protein L37a)
- COL6A1 (collagen type VI alpha 1 chain)
- SLC25A6 (solute carrier family 25 member 6)
- ANP32B (acidic nuclear phosphoprotein 32 family member B)
- APOH (apolipoprotein H)
- CXCL14 (C-X-C motif chemokine ligand 14)
- FGFR2 (fibroblast growth factor receptor 2)
- COMT (catechol-O-methyltransferase)
- AQP3 (aquaporin 3 (Gill blood group))
- LYZ (lysozyme)
- MSLN (mesothelin)
- ARHGDIB (Rho GDP dissociation inhibitor beta)
- AHSG (alpha 2-HS glycoprotein)
- F5 (coagulation factor V)
- KRT13 (keratin 13)
- MAP1B (microtubule associated protein 1B)
- TGFBI (transforming growth factor beta induced)
- HMGA2 (high mobility group AT-hook 2)
- IGFBP1 (insulin like growth factor binding protein 1)
- SASH1 (SAM and SH3 domain containing 1)
- AKR1B10 (aldo-keto reductase family 1 member B10)
- ACSL4 (acyl-CoA synthetase long chain family member 4)
- SPARC (secreted protein acidic and cysteine rich)
- FOSL1 (FOS like 1, AP-1 transcription factor subunit)
- SERPINA7 (serpin family A member 7)
- TTR (transthyretin)
- ITIH2 (inter-alpha-trypsin inhibitor heavy chain 2)
- AKT1 (AKT serine/threonine kinase 1)
- SORBS3 (sorbin and SH3 domain containing 3)
- NETO2 (neuropilin and tolloid like 2)
- SPRR1A (small proline rich protein 1A)
- EPN2 (epsin 2)
- EIF1AY (eukaryotic translation initiation factor 1A Y-linked)
- ANPEP (alanyl aminopeptidase, membrane)
- SERPINF1 (serpin family F member 1)
- HOPX (HOP homeobox)
- FGG (fibrinogen gamma chain)
- VCAN (versican)
- LOC100505650
- LDLR (low density lipoprotein receptor)
- DLK1 (delta like non-canonical Notch ligand 1)
- HSPD1 (heat shock protein family D (Hsp60) member 1)
- ZWINT (ZW10 interacting kinetochore protein)
- NEK3 (NIMA related kinase 3)
- SERPINB2 (serpin family B member 2)
- KDM5D (lysine demethylase 5D)
- ERBB3 (erb-b2 receptor tyrosine kinase 3)
- MAPK13 (mitogen-activated protein kinase 13)
- LSM5 (LSM5 homolog, U6 small nuclear RNA and mRNA degradation associated)
- USP3 (ubiquitin specific peptidase 3)
- FASN (fatty acid synthase)
- SQLE (squalene epoxidase)
- MRPL15 (mitochondrial ribosomal protein L15)
- ATP11B (ATPase phospholipid transporting 11B (putative))
- ETFB (electron transfer flavoprotein subunit beta)
- PBK (PDZ binding kinase)
- APOA1 (apolipoprotein A1)
- ASGR2 (asialoglycoprotein receptor 2)
- LGALS3BP (galectin 3 binding protein)
- COL6A2 (collagen type VI alpha 2 chain)
- SERPIND1 (serpin family D member 1)
- SLC7A11 (solute carrier family 7 member 11)
- PRC1 (protein regulator of cytokinesis 1)
- DHRS2 (dehydrogenase/reductase 2)
- APOB (apolipoprotein B)
- UBE2C (ubiquitin conjugating enzyme E2 C)
- MAP4K4 (mitogen-activated protein kinase kinase kinase kinase 4)
- ITGB5 (integrin subunit beta 5)
- RBP4 (retinol binding protein 4)
- SCEL (sciellin)
- LMNA (lamin A/C)
- RNASE1 (ribonuclease A family member 1, pancreatic)
- SERPINA1 (serpin family A member 1)
- SPINK5 (serine peptidase inhibitor Kazal type 5)
- CCNA2 (cyclin A2)
- HSPH1 (heat shock protein family H (Hsp110) member 1)
- MAOA (monoamine oxidase A)
- ACAT1 (acetyl-CoA acetyltransferase 1)
- RPIA (ribose 5-phosphate isomerase A)
- PAICS (phosphoribosylaminoimidazole carboxylase and phosphoribosylaminoimidazolesuccinocarboxamide synthase)
- FGA (fibrinogen alpha chain)
- MAD2L1 (mitotic arrest deficient 2 like 1)
- ADI1 (acireductone dioxygenase 1)
- HMGB2 (high mobility group box 2)
- PUF60 (poly(U) binding splicing factor 60)
- GLUD1 (glutamate dehydrogenase 1)
- CD99 (CD99 molecule (Xg blood group))
- ALCAM (activated leukocyte cell adhesion molecule)
- NME4 (NME/NM23 nucleoside diphosphate kinase 4)
- TYMS (thymidylate synthetase)
- HSPB1 (heat shock protein family B (small) member 1)
- TM4SF1 (transmembrane 4 L six family member 1)
- PLK1 (polo like kinase 1)
- TSPAN6 (tetraspanin 6)
- TIMM9 (translocase of inner mitochondrial membrane 9)
- ERO1A (endoplasmic reticulum oxidoreductase 1 alpha)
- USP13 (ubiquitin specific peptidase 13)
- IGF2BP3 (insulin like growth factor 2 mRNA binding protein 3)
- COBLL1 (cordon-bleu WH2 repeat protein like 1)
- TP53 (tumor protein p53)
- DDX3Y (DEAD-box helicase 3 Y-linked)
- CA12 (carbonic anhydrase 12)
- CDK1 (cyclin dependent kinase 1)
- ZEB1 (zinc finger E-box binding homeobox 1)
- HYAL1 (hyaluronidase 1)
